Gene list: Rucaparib (phosphate)_PANC-1
Species: Homo sapiens
Database: Harmonizome dataset Tahoe Therapeutics Tahoe 100M Perturbation Atlas
Description: Rucaparib (phosphate) perturbation in PANC-1 cell line (Tahoe Therapeutics)
Set type: drug perturbation
Association: gene-drug perturbation associations by differential expression of gene following drug perturbation
Measurement: gene expression by RNA-seq

Increased expression (100):
SERPINE1, PABPC1, SUPT5H, SMAD3, TRIO, EIF4G2, CD44, KCNMA1, ERRFI1, FTH1, MYH9, CRIM1, SBF2, EEF1A1, SEPTIN9, PDE10A, ATP13A3, ZCCHC7, SPAG9, UACA, ANXA2, ARRDC3, BIRC6, RERE, ZNF292,
FNDC3B, RTN4, CDK19, AHNAK, ANLN, ZFP36, JMJD1C, P4HA1, TPM3, OGA, FMNL2, YBX1, DGKD, HNRNPA2B1, SPATS2L, AFDN, ASAP2, NAV2, WDR43, FOSL1, UAP1, ARHGEF12, DDIT4, NAP1L1, APP,
DST, TAF1D, VEGFA, SRRM2, BIRC2, POLR2A, AP2B1, GOLT1A, OGT, EPB41L2, TBC1D8, LSM14A, KDM2A, EEF2, NUP58, HPCAL1, MED13L, ADAM17, PPP6R3, GOLGA4, SUCO, FOXJ3, NUCKS1, SPTBN1, YAP1,
SERBP1, CMSS1, APLP2, YWHAQ, IGF2BP2, HSP90AB1, RUNX1, FXR1, CD109, COL18A1, PCBP2, DNAJC5, NUP153, DENND5A, RBPJ, XPO1, FAT1, CKAP5, SF3B1, CCNL1, SNX14, RPN1, IGF2BP3, TPD52, NCOR2

Decreased expression (100):
VIM RPS16 TMSB10 GAPDH VCL RPLP1 HSPA5 FTL RPS24 PTMA SCD HSP90B1 EGR1 RPLP2 MT2A RPL31 RPS5 TPT1 EIF1 RPL36A TM4SF1 RPL35A MED29 PITPNC1 RPS19
CTSD RPLP0 VDAC1 HSP90AA1 RPS25 LDHA RPL27A CALM2 RPL32 AKAP12 IER3 IFITM3 RPS23 CALM1 FBL RPL34 RPL12 RPS20 RPS13 LMNA PKM PARK7 HNRNPH1 EIF3K ZSWIM6
RPS21 RPL11 MYO1E RPL38 RPL4 RPS17 YWHAB RPS29 EEF1D HMGA1 ASPH DDX17 GNB1 RPS14 WSB1 S100A10 GOLGB1 CCT4 RPS4X RPS6 POLR2L MYL12A YWHAZ EIF4G3 HDLBP
SERF2 RPL37 UQCRQ HMGA2 INTS6 RPS15 RPL9 RPS10 ZBTB20 ASTN2 RRBP1 NCOA7 ARPC2 SLC25A36 COXFA4L3 CCT6A TPM1 RPL8 UQCRB HNRNPU PNRC1 CAVIN1 NFE2L2 DLL3 UQCRH
